Organism: Homo sapiens
Source: Enrichr library LINCS L1000 Chem Pert
Set type: genes differentially expressed after treatment with a drug or compound
Resource: https://clue.io/

Up-regulated or higher (115):
- ABHD4 (abhydrolase domain containing 4, N-acyl phospholipase B)
- ACKR3 (atypical chemokine receptor 3)
- ALOX5AP (arachidonate 5-lipoxygenase activating protein)
- ANKRD10 (ankyrin repeat domain 10)
- ANKRD36B (ankyrin repeat domain 36B)
- ARHGEF3 (Rho guanine nucleotide exchange factor 3)
- ASPN (asporin)
- BBOX1 (gamma-butyrobetaine hydroxylase 1)
- BLNK (B cell linker)
- BST2 (bone marrow stromal cell antigen 2)
- C1orf115 (chromosome 1 open reading frame 115)
- CA11 (carbonic anhydrase 11 (inactive))
- CAMLG (calcium modulating ligand)
- CCNB1IP1 (cyclin B1 interacting protein 1)
- CCNG1 (cyclin G1)
- CCNG2 (cyclin G2)
- CCNI (cyclin I)
- CDK19 (cyclin dependent kinase 19)
- CHI3L1 (chitinase 3 like 1)
- CLEC2B (C-type lectin domain family 2 member B)
- CREG1 (cellular repressor of E1A stimulated genes 1)
- CTDSP2 (CTD small phosphatase 2)
- DBP (D-box binding PAR bZIP transcription factor)
- DPP4 (dipeptidyl peptidase 4)
- EFNA1 (ephrin A1)
- EIF4B (eukaryotic translation initiation factor 4B)
- FAM117A (family with sequence similarity 117 member A)
- FOXO4 (forkhead box O4)
- FZD7 (frizzled class receptor 7)
- GAS1 (growth arrest specific 1)
- GPNMB (glycoprotein nmb)
- GPSM2 (G protein signaling modulator 2)
- GPX3 (glutathione peroxidase 3)
- GRN (granulin precursor)
- H2AC6 (H2A clustered histone 6)
- HLA-E (major histocompatibility complex, class I, E)
- HMG20B (high mobility group 20B)
- HMGCR (3-hydroxy-3-methylglutaryl-CoA reductase)
- HMGCS1 (3-hydroxy-3-methylglutaryl-CoA synthase 1)
- HMOX1 (heme oxygenase 1)
- HOPX (HOP homeobox)
- ID2 (inhibitor of DNA binding 2)
- IDI1 (isopentenyl-diphosphate delta isomerase 1)
- IFRD1 (interferon related developmental regulator 1)
- IGBP1 (immunoglobulin binding protein 1)
- IGSF3 (immunoglobulin superfamily member 3)
- INSIG1 (insulin induced gene 1)
- IQGAP2 (IQ motif containing GTPase activating protein 2)
- ITM2A (integral membrane protein 2A)
- JADE2 (jade family PHD finger 2)
- KCNN3 (potassium calcium-activated channel subfamily N member 3)
- KDM3A (lysine demethylase 3A)
- KIF20A (kinesin family member 20A)
- KLHL21 (kelch like family member 21)
- LETMD1 (LETM1 domain containing 1)
- LMO3 (LIM domain only 3)
- LSS (lanosterol synthase)
- LTA4H (leukotriene A4 hydrolase)
- MAFB (MAF bZIP transcription factor B)
- MAN2B1 (mannosidase alpha class 2B member 1)
- MAOB (monoamine oxidase B)
- MGP (matrix Gla protein)
- MYO6 (myosin VI)
- NAV2 (neuron navigator 2)
- NBPF10 (NBPF member 10)
- NEU1 (neuraminidase 1)
- NFIL3 (nuclear factor, interleukin 3 regulated)
- NHERF1 (NHERF family PDZ scaffold protein 1)
- NPC2 (NPC intracellular cholesterol transporter 2)
- NUPR1 (nuclear protein 1, transcriptional regulator)
- OLFM1 (olfactomedin 1)
- PAN2 (poly(A) specific ribonuclease subunit PAN2)
- PBX1 (PBX homeobox 1)
- PDZK1 (PDZ domain containing 1)
- PEG3 (paternally expressed 3)
- PIK3R3 (phosphoinositide-3-kinase regulatory subunit 3)
- PLPP3 (phospholipid phosphatase 3)
- PTN (pleiotrophin)
- RAP2A (RAP2A, member of RAS oncogene family)
- RASGRP1 (RAS guanyl releasing protein 1)
- RGS2 (regulator of G protein signaling 2)
- RPL28 (ribosomal protein L28)
- RPL31 (ribosomal protein L31)
- RRAGD (Ras related GTP binding D)
- S100A9 (S100 calcium binding protein A9)
- SAP30 (Sin3A associated protein 30)
- SCD (stearoyl-CoA desaturase)
- SCGB2A2 (secretoglobin family 2A member 2)
- SELENOP (selenoprotein P)
- SEPTIN6 (septin 6)
- SLC1A3 (solute carrier family 1 member 3)
- SLC2A5 (solute carrier family 2 member 5)
- SLC7A7 (solute carrier family 7 member 7)
- SLC7A8 (solute carrier family 7 member 8)
- SNHG32 (small nucleolar RNA host gene 32)
- SOD2 (superoxide dismutase 2)
- SOX4 (SRY-box transcription factor 4)
- SPON1 (spondin 1)
- STK26 (serine/threonine kinase 26)
- STON1 (stonin 1)
- SULT1A1 (sulfotransferase family 1A member 1)
- SULT1C2 (sulfotransferase family 1C member 2)
- TKT (transketolase)
- TMEM97 (transmembrane protein 97)
- TMSB15A (thymosin beta 15A)
- TMT1A (thiol methyltransferase 1A)
- TNC (tenascin C)
- TPP1 (tripeptidyl peptidase 1)
- TPSAB1 (tryptase alpha/beta 1)
- TPSB2 (tryptase beta 2)
- TRPS1 (transcriptional repressor GATA binding 1)
- TSC22D3 (TSC22 domain family member 3)
- VAT1 (vesicle amine transport 1)
- YPEL5 (yippee like 5)
- ZNF292 (zinc finger protein 292)

Down-regulated or lower (90):
KRT81, BTG3, CEMIP, MICALL1, S100P, CDH2, CXCL9, AXL, DTL, CAV2, CTPS1, GBP1, PON2, STEAP1, PHB1, PLAU, PTX3, NME1, THBS1, ATP1B1, SLC2A1, WSB2, DLC1, FOSL1, TPM1,
ALDH1A3, KIFBP, BNIP3, SMURF2, CDC6, CCND1, ID1, KRT8, FHL2, MYO1B, MAFF, ERGIC2, OLFM4, PRSS23, DKK1, TIMP3, PHTF2, RRM2, CSE1L, PHLDA1, TNFRSF12A, POLE2, PHLDA2, RGS4, HEBP2,
IGFBP7, CDC42, PRSS3, KRT18, MICAL2, GPX2, DNM1L, CCN2, CD36, TSC22D2, CCNE2, ARL4C, NRG1, MTCL1, MYCBP, DDX10, LDHB, INHBA, CCN1, COL9A3, NAV3, EMP1, DSP, LSM5, KRT7,
UPK1B, MAP2K3, EPHA2, STAT1, TGFBI, PLOD2, HBEGF, JCHAIN, MLLT11, CEMIP2, MAP7, SERPINE1, ALDH1A1, CDCA4, NEDD9

Gene set: LJP005 HS578T 24H-WH-4-025-10
